CRCGN010_HEPG2_24H:O16
Homo sapiens, Harmonizome dataset Carcinogenome Chemical Perturbation Carcinogenicity Signatures

fd & c yellow no. 6 5.02 um perturbation at 24 h in HEPG2 (Carcinogenome)

Set type: small molecule perturbation
Association: gene-small molecule perturbation associations by differential expression of gene following small molecule perturbation
Measurement: gene expression by L1000 assay

Increased expression (33):
- C2CD2 (C2 calcium dependent domain containing 2)
- PPARG (peroxisome proliferator activated receptor gamma)
- GSTZ1 (glutathione S-transferase zeta 1)
- P4HTM (prolyl 4-hydroxylase, transmembrane)
- ADGRE5 (adhesion G protein-coupled receptor E5)
- PNKP (polynucleotide kinase 3'-phosphatase)
- PEX11A (peroxisomal biogenesis factor 11 alpha)
- SFTPB (surfactant protein B)
- MAP7 (microtubule associated protein 7)
- ATP11B (ATPase phospholipid transporting 11B (putative))
- CSK (C-terminal Src kinase)
- BZW2 (basic leucine zipper and W2 domains 2)
- TEX10 (testis expressed 10)
- NOTCH1 (notch receptor 1)
- SMIM40 (small integral membrane protein 40)
- ZFP36 (ZFP36 zinc finger CCCH-type)
- CXCL2 (C-X-C motif chemokine ligand 2)
- GPER1 (G protein-coupled estrogen receptor 1)
- IKBKE (inhibitor of nuclear factor kappa B kinase subunit epsilon)
- FZD7 (frizzled class receptor 7)
- NUDT9 (nudix hydrolase 9)
- RPA3 (replication protein A3)
- SOCS2 (suppressor of cytokine signaling 2)
- KLHL9 (kelch like family member 9)
- GPATCH8 (G-patch domain containing 8)
- CD40 (CD40 molecule)
- GRWD1 (glutamate rich WD repeat containing 1)
- LCN2 (lipocalin 2)
- MMP1 (matrix metallopeptidase 1)
- HSPA1A (heat shock protein family A (Hsp70) member 1A)
- CISD1 (CDGSH iron sulfur domain 1)
- CAAP1 (caspase activity and apoptosis inhibitor 1)
- CHN1 (chimerin 1)

Decreased expression (29):
TRIB3, LDHD, VDAC1, TARBP1, CCNB1, MRPS2, ISOC1, CCNB2, SLC7A5, IARS2, HAT1, PCNA, TLCD3A, ZNF586, ITFG1, MAPK13, OXA1L, PKIG, PCK2, ERBB2, MYL9, CASP7, PAXIP1, TCTN1, RALA,
SNX6, CMC2, ACAA1, PLEKHO1
